Organism: Homo sapiens
Source: Enrichr library Proteomics Drug Atlas 2023
Set type: proteins whose abundance changes after treatment with a compound
Resource: https://www.nature.com/articles/s41587-022-01539-0

Up-regulated or higher (148):
ADGRV1, AKNA, ALKBH5, ALPK1, APLF, ARFGEF1, ARHGEF39, ARID3A, ASB3, ASIC1, AXIN2, AZGP1, B2M, B4GALT2, BAIAP2, BBS9, BCOR, C2CD3, CBX6, CCAR2, CCDC170, CDK2AP1, CDK6, CECR2, CEMIP,
CEP128, CFAP57, CKAP4, CMC4, CNST, COL17A1, CORO1A, CYP1A1, DAB2, DCAF16, DHFR, DMD, DNAL1, DOCK3, DOLPP1, DST, DTL, DZIP3, E2F8, EGR1, ELK1, ENO1, ENTPD7, ERCC6L2, ETAA1,
FZD1, FZD2, GATC, GIGYF1, GINS2, GLI2, GTPBP8, HDDC3, HOXB9, HPS1, KHDRBS1, KLHL20, KMT2B, KSR2, LGALSL, LIMCH1, LIPH, MAGEA12, MANEA, MANEAL, MARCKS, MATR3, METAP2, METTL6, MPV17L2,
MRPS18C, MTERF1, MYC, NAF1, NFE2L1, NHEJ1, NIN, NLGN2, NPHP3, NPHP4, NR1D2, NUDT1, OGFOD2, PCLO, PDZD11, PEX1, PLEKHG4, PLEKHH2, PLSCR3, PMF1, PREX1, PRIMPOL, PWWP3A, R3HDM4, RAPGEF5,
RASSF3, RCBTB1, RIN3, RPL30, RPL36A, SEMA6B, SH2D4A, SLBP, SLC25A38, SPTA1, STAB1, TANK, TBC1D31, TBC1D32, TEC, TIMM17A, TIMM8B, TLCD3A, TMEM184C, TMEM94, TNNI3, TPGS1, TRAK2, TRIB3, TRMT2B,
TSEN15, TTLL4, UBE2R2, USF1, VAPA, WDR77, WEE1, XRCC2, ZBTB39, ZBTB48, ZCCHC10, ZFPM1, ZFYVE9, ZNF197, ZNF274, ZNF282, ZNF304, ZNF428, ZNF436, ZNF664, ZNF711, ZNF777, ZNF92

Down-regulated or lower (147):
- TMC4 (transmembrane channel like 4)
- AKR1C2 (aldo-keto reductase family 1 member C2)
- PCMTD1 (protein-L-isoaspartate (D-aspartate) O-methyltransferase domain containing 1)
- MTSS2 (MTSS I-BAR domain containing 2)
- KLHL9 (kelch like family member 9)
- OSTF1 (osteoclast stimulating factor 1)
- HINFP (histone H4 transcription factor)
- ABCC10 (ATP binding cassette subfamily C member 10)
- LIPA (lipase A, lysosomal acid type)
- MKNK2 (MAPK interacting serine/threonine kinase 2)
- COL14A1 (collagen type XIV alpha 1 chain)
- JOSD1 (Josephin domain containing 1)
- HS6ST1 (heparan sulfate 6-O-sulfotransferase 1)
- DUS4L (dihydrouridine synthase 4 like)
- VEZT (vezatin, adherens junctions transmembrane protein)
- CORO2B (coronin 2B)
- BDH2 (3-hydroxybutyrate dehydrogenase 2)
- DEAF1 (DEAF1 transcription factor)
- STK16 (serine/threonine kinase 16)
- MRPL35 (mitochondrial ribosomal protein L35)
- ARSD (arylsulfatase D)
- FKBP7 (FKBP prolyl isomerase 7)
- CDKN1B (cyclin dependent kinase inhibitor 1B)
- BLOC1S5 (biogenesis of lysosomal organelles complex 1 subunit 5)
- TMC6 (transmembrane channel like 6)
- GM2A (ganglioside GM2 activator)
- ROR1 (ROR family WNT receptor 1)
- ARHGEF4 (Rho guanine nucleotide exchange factor 4)
- PRKCG (protein kinase C gamma)
- KCTD2 (potassium channel tetramerization domain containing 2)
- PPP2R5B (protein phosphatase 2 regulatory subunit B'beta)
- ZC3H6 (zinc finger CCCH-type containing 6)
- MIEF1 (mitochondrial elongation factor 1)
- CPE (carboxypeptidase E)
- TNFSF9 (TNF superfamily member 9)
- ZNF771 (zinc finger protein 771)
- PLEKHB1 (pleckstrin homology domain containing B1)
- ETNK2 (ethanolamine kinase 2)
- MCOLN1 (mucolipin TRP cation channel 1)
- NKD2 (NKD inhibitor of Wnt signaling pathway 2)
- ANKRD39 (ankyrin repeat domain 39)
- PRR3 (proline rich 3)
- FTH1 (ferritin heavy chain 1)
- MIGA2 (mitoguardin 2)
- HAL (histidine ammonia-lyase)
- CAMKMT (calmodulin-lysine N-methyltransferase)
- FAM8A1 (family with sequence similarity 8 member A1)
- CCNG1 (cyclin G1)
- KCTD21 (potassium channel tetramerization domain containing 21)
- FXR1 (FMR1 autosomal homolog 1)
- TP53 (tumor protein p53)
- CCNI (cyclin I)
- USP20 (ubiquitin specific peptidase 20)
- CD58 (CD58 molecule)
- POP5 (POP5 ribonuclease P/MRP subunit)
- WASF3 (WASP family member 3)
- FXN (frataxin)
- CBR3 (carbonyl reductase 3)
- MED8 (mediator complex subunit 8)
- CA8 (carbonic anhydrase 8 (inactive))
- ZNF14 (zinc finger protein 14)
- CA13 (carbonic anhydrase 13)
- VWDE (von Willebrand factor D and EGF domains)
- JUN (Jun proto-oncogene, AP-1 transcription factor subunit)
- OPTN (optineurin)
- PHYKPL (5-phosphohydroxy-L-lysine phospho-lyase)
- JMY (junction mediating and regulatory protein, p53 cofactor)
- ATXN1L (ataxin 1 like)
- PTK6 (protein tyrosine kinase 6)
- RAP1GAP2 (RAP1 GTPase activating protein 2)
- ARG2 (arginase 2)
- CDA (cytidine deaminase)
- DGCR2 (DiGeorge syndrome critical region gene 2)
- CIB1 (calcium and integrin binding 1)
- CLIC3 (CLIC family member 3)
- BOK (BCL2 family apoptosis regulator BOK)
- PCGF3 (polycomb group ring finger 3)
- LRP10 (LDL receptor related protein 10)
- FADS3 (fatty acid desaturase 3)
- ZC3H12C (zinc finger CCCH-type containing 12C)
- GPATCH2L (G-patch domain containing 2 like)
- SLC25A23 (solute carrier family 25 member 23)
- NEB (nebulin)
- RNF26 (ring finger protein 26)
- ATE1 (arginyltransferase 1)
- NAPEPLD (N-acyl phosphatidylethanolamine phospholipase D)
- ALDH1L1 (aldehyde dehydrogenase 1 family member L1)
- PDE2A (phosphodiesterase 2A)
- TFDP2 (transcription factor Dp-2)
- ABLIM2 (actin binding LIM protein family member 2)
- BSDC1 (BSD domain containing 1)
- ZNF414 (zinc finger protein 414)
- MRPL18 (mitochondrial ribosomal protein L18)
- DTD2 (D-aminoacyl-tRNA deacylase 2)
- POLR2I (RNA polymerase II subunit I)
- INVS (inversin)
- TADA2B (transcriptional adaptor 2B)
- RFLNB (refilin B)
- XYLT2 (xylosyltransferase 2)
- KIF1B (kinesin family member 1B)
- MT1X (metallothionein 1X)
- ABCB4 (ATP binding cassette subfamily B member 4)
- CTSL (cathepsin L)
- RABEP2 (rabaptin, RAB GTPase binding effector protein 2)
- COA5 (cytochrome c oxidase assembly factor 5)
- MLXIPL (MLX interacting protein like)
- SLC5A3 (solute carrier family 5 member 3)
- RNASEL (ribonuclease L)
- CHCHD1 (coiled-coil-helix-coiled-coil-helix domain containing 1)
- MSLN (mesothelin)
- S100A11 (S100 calcium binding protein A11)
- HLA-F (major histocompatibility complex, class I, F)
- H6PD (hexose-6-phosphate dehydrogenase/glucose 1-dehydrogenase)
- MRPL50 (mitochondrial ribosomal protein L50)
- CERS5 (ceramide synthase 5)
- LSM1 (LSM1 homolog, mRNA degradation associated)
- MYO15B (myosin XVB)
- IFNGR1 (interferon gamma receptor 1)
- PFKFB4 (6-phosphofructo-2-kinase/fructose-2,6-biphosphatase 4)
- NOL3 (nucleolar protein 3)
- CYBRD1 (cytochrome b reductase 1)
- SNRPF (small nuclear ribonucleoprotein polypeptide F)
- MOCS2 (molybdenum cofactor synthesis 2)
- COMMD6 (COMM domain containing 6)
- SLC38A12 (solute carrier family 38 member 12)
- PPP1R2B (PPP1R2 family member B)
- SMIM19 (small integral membrane protein 19)
- NDFIP1 (Nedd4 family interacting protein 1)
- ABCB11 (ATP binding cassette subfamily B member 11)
- ADARB1 (adenosine deaminase RNA specific B1)
- BORCS7 (BLOC-1 related complex subunit 7)
- UBE2B (ubiquitin conjugating enzyme E2 B)
- SLC17A5 (solute carrier family 17 member 5)
- ZNF600 (zinc finger protein 600)
- TMEM134 (transmembrane protein 134)
- SMAD1 (SMAD family member 1)
- MAF1 (MAF1 negative regulator of RNA polymerase III)
- LDHD (lactate dehydrogenase D)
- MROH6 (maestro heat like repeat family member 6)
- NDUFS5 (NADH:ubiquinone oxidoreductase subunit S5)
- ERG28 (ergosterol biosynthesis 28 homolog)
- PRMT2 (protein arginine methyltransferase 2)
- APOE (apolipoprotein E)
- FN1 (fibronectin 1)
- PPP1R14C (protein phosphatase 1 regulatory inhibitor subunit 14C)
- GRAMD4 (GRAM domain containing 4)
- PCSK9 (proprotein convertase subtilisin/kexin type 9)

Set: Imiquimod
